Organism: Homo sapiens
Source: Enrichr library LINCS L1000 Chem Pert
Set type: genes differentially expressed after treatment with a drug or compound
Resource: https://clue.io/

Up-regulated or higher (28):
- AQP1 (aquaporin 1 (Colton blood group))
- ASIC2 (acid sensing ion channel subunit 2)
- C6orf62 (chromosome 6 open reading frame 62)
- CCNC (cyclin C)
- COPZ1 (coat protein complex I subunit zeta 1)
- CPNE6 (copine 6)
- CPOX (coproporphyrinogen oxidase)
- CRYGB (crystallin gamma B)
- CRYGC (crystallin gamma C)
- DLD (dihydrolipoamide dehydrogenase)
- DMP1 (dentin matrix acidic phosphoprotein 1)
- GJB5 (gap junction protein beta 5)
- GUCY1A2 (guanylate cyclase 1 soluble subunit alpha 2)
- IL1B (interleukin 1 beta)
- ITFG1 (integrin alpha FG-GAP repeat containing 1)
- KIF2A (kinesin family member 2A)
- NPEPL1 (aminopeptidase like 1)
- NPRL3 (NPR3 like, GATOR1 complex subunit)
- NRXN2 (neurexin 2)
- OR10J1 (olfactory receptor family 10 subfamily J member 1)
- PKLR (pyruvate kinase L/R)
- PRAMEF11 (PRAME family member 11)
- PRAMEF12 (PRAME family member 12)
- REEP4 (receptor accessory protein 4)
- RPA1 (replication protein A1)
- RREB1 (ras responsive element binding protein 1)
- TNIP1 (TNFAIP3 interacting protein 1)
- YRDC (yrdC N6-threonylcarbamoyltransferase domain containing)

Down-regulated or lower (11):
NPRL3, AAGAB, ACTL8, ASMT, AAK1, TP53, IGHM, CRYZ, PSMB10, BNC2, CLEC4A

Gene set: CPC010 VCAP 24H-BRD-K56024573-10.0
